Organism: Homo sapiens
Source: Enrichr library L1000 Kinase and GPCR Perturbations
Set type: genes differentially expressed after knockdown, knockout, mutation or overexpression of the named gene
Resource: https://clue.io/

Up-regulated or higher (300):
ZNF174, ANKS1B, BABAM2, RPL28, LOC100134713, NDRG2, MTHFR, ATAD2B, NBR2, NOP14-AS1, KIAA0319L, DNAJC16, RPS13, IFNA6, GALE, THAP3, EIF3I, ATF5, APC2, TBX10, RPL27, SIRT4, FZD8, FARS2, SACK1E,
RPL23A, LETM1, RECQL5, PDCD1, SLC25A14, JMJD6, LINC03124, RPS29, GIGYF2, RPL18, DRD1, TRADD, SPAG11A, THPO, NPAS1, C2orf72, TOMM70, ELOA, C3orf36, GIPR, SPDEF, COQ7, XCR1, PIGO, HTR6,
FSCN2, NECTIN1, PVT1, RUNX2, GRIN2C, H2AC15, SLC25A4, CFAP410, DNAAF8, ID2B, HIF3A, CDK13, TCF12, ATP2B3, SEMA3F, OR3A2, MTUS2, PPIA, POLD4, WDR74, RPL9, TEX28, RPL13A, PDHX, ANKRD55,
GNAI1, SPEF1, SFRP5, TRAP1, ZBTB7B, ABCC9, SCAND1, RS1, ESPN, SCN2B, IGLV6-57, RPS18, CHRNA2, TSPY1, LOC79999, RARB, ADAMTSL2, IQCK, IDI2-AS1, SQSTM1, UTP20, PUM1, ORAI3, PCDHA10, OR12D2,
LARGE1, PRDM9, FLJ13224, GBX2, TINAGL1, LHX5, RREB1, NCK2, KCNH1, GDF11, FBXW10B, HTR7, AVPR1B, FAM120C, ADCY10, SARDH, PLEKHH3, ADRA1A, MPG, WNT8B, LIG3, ESRRA, CYP2A13, ANGPTL8, FGF23,
TMSB10, FOXL1, MTHFD2, MYF5, KSR1, CCT8L2, SCARB1, PBOV1, GLP1R, TBC1D22B, PIN1P1, PDX1, RPL35A, RBMXL2, DTNB, NKX2-5, TRAPPC3, HRH3, NOTCH1, TLX1, SLC35A1, PRSS1, TBX1, NHERF2, TUBA8,
COG7, NTN3, IGF2-AS, RPS23, P2RX2, ADGRF1, NOSIP, NALF2, SNCG, PRG4, PHYHIP, RPS24, VN1R1, PRDM8, IBTK, COX10, KIR3DX1, PTGES2, SLC25A42, BMP8A, SEPTIN4, INO80B, NOP16, ULBP1, ZBTB33,
KCNE5, NPDC1, TMEM94, ZNF135, BCKDHA, KCNA4, LOC100130741, DDX25, GFPT1, RPL7A, TTC22, ZNF771, LY6G6E, TNP2, VENTXP1, RPL12, CHRNB1, TAPT1, RAX, SLC13A2, KNOP1, GRTP1, ARFGEF2, RPS12, CCDC70,
BDH1, SMIM2, RPL24, PEX16, TYW1, DNAJB12, MYOD1, C9ORF38, MYCNOS, ONECUT1, LMX1B, TRAPPC9, LOC100294145, ST3GAL5, RPL32, LPA, ZFP64, LOC145678, CT62, ZFPL1, LOC399904, ZNF324B, MRPL19, SGSM3, VAV3,
CBX8, CPLX2, RIN1, KRIT1, SRP14, KRTAP4-7, KIF25-AS1, PADI1, RPS15A, LBX1, PCDH1, PPY2P, MYBPC3, EEF1A1, NEU2, GNAT1, ZBP1, COPB2, GEMIN7, DRICH1, ST3GAL4, PYCR1, VPS50, WAPL, EVI5,
SEMA4G, TMEM156, RPS20, C10orf95, INPP4B, DDIT4, ALDOAP2, SYT5, REXO4, CNKSR2, JAK3, MNX1, BHLHE40, BCAN, ADAM3A, NOS3, CFAP70, RPL3, VPS52, RAP1GAP, GPR85, PRKG2, BBS10, HTR7P1, RGR,
MYH15, GLRX, TMEM121, SLIT1, CORT, AKAP9, TMEM212, MLXIPL, XYLB, HPCA, BTN2A2, DDR1-DT, C6orf47, OTUD7B, IGFALS, PTCD1, PCDHGA9, MBL1P, PCDHGA11, SLC2A4, MRM1, ARHGEF2, HLA-DRB6, RABEP2, TRIM62

Down-regulated or lower (300):
CASC3, GDAP2, NR2C2, SLC25A30, GNPDA1, E2F1, YY1, PRMT2, DMC1, ME3, MROH7, POLR1HASP, C22orf46P, ZFR2, KIAA0087, MRM2, NSUN7, CALCR, TRIM10, HTR1F, DOP1B, CHAF1B, PRPF4, GRM8, H4C2,
P2RY4, UBA6, AURKA, ZNF235, PTGER3, ADGRB2, SCAND2P, KRT84, DUSP6, CHRM5, ACRV1, ZSWIM1, ILK, SNTA1, OPN1SW, ADAM2, UBOX5, LOC100272228, PYHIN1, BPY2, DSCC1, ZNF839, FOXM1, ZNF211, DHFR,
WASHC5, CD84, PADI4, TSBP1, TRIP13, RFC4, SIK2, SP3P, MPP3, IFNA21, SLCO1A2, CDCA8, SETDB1, BAIAP2L2, NUP54, OR2B6, EPM2A, KLRA1P, ZNF287, ZNF592, ZHX3, ARHGAP28, EFNA5, LARP7, RRP8,
KNTC1, FEM1B, DCLRE1B, AQP2, TSC2, COL19A1, MAU2, HADH, VPS45, NUP155, TOP3B, IFNA5, ZNF177, LIN37, SLC9A3, APPBP2, RFC5, ATXN8OS, RRH, AKAP3, MCM3, PPFIA2, TOPBP1, CDC25B, CDC6,
DOCK5, NCAPH, ELP6, ADAM20, SCAPER, ANO2, WDR4, OIP5, GRK4, CENPT, LOC441204, ASCL3, SLC34A1, HCG4B, PRAMEF11, SNTB2, YTHDF1, LSM14A, SUZ12, DDX19A, KLHL22, TRAIP, ERC1, MSH6, TARDBP,
NMBR, ADAM5, FERRY3, ZNF821, LGALS13, PAX4, SLC30A4, GNAI3, MTMR3, SMC4, ITSN1, SFI1, MAP7D3, KLRG1, ZNF44, POLR2I, PRSS23, PHLPP2, ARHGAP26, ICMT, H2BC17, TSPAN32, SMPD1, ANKLE2, MMP27,
GAS8-AS1, NTNG1, PIDD1, PDPR, PAF1, CEBPB, CYLC2, ABL2, PDZD7, EDC4, ZNF79, OR7A10, TLL2, PMFBP1, HRH4, IFNA16, H4C4, SNX13, APC, CDADC1, RAD51, PKNOX1, DCAF15, ATG10, SLC12A3,
FANCA, BIRC5, WRNIP1, SOCS7, MMP19, OR3A1, ZBTB44, TULP2, KLHL12, TRAPPC10, GMNN, MYO9B, TTC21B, RPGRIP1, THAP11, ZZEF1, SLC22A8, EED, KIF15, SIGLEC7, GSN-AS1, KIF11, KCNJ1, HOXA2, ADAM18,
MTMR10, FSHR, ITGB1BP1, OR10H3, MED15, SRF, CCDC30, PRDM5, IFNA4, CDC25A, DPEP2, CYLC1, CTNNAL1, GCM1, PCNA, QPCTL, MLL4, DUSP8, DEFB126, NPAP1, CAPN10, HNF4G, PAFAH1B3, DENND6B, SLC6A6,
CDC20, OCLM, SF3B4, SPINT3, HPS1, TRPM3, DTYMK, SSTR1, ITPK1, EPS15L1, NRAS, MELK, KCNH4, PSG11, THAP7, BRCA1, ZNF507, FANCG, OR2S2, DKFZP434C153, PLSCR2, DDO, PCDHGC3, TUG1, GATA2,
IFNA14, RDH8, MS4A5, TAS2R16, NPHS2, AIRE, HOXA4, DCAF1, ZNF460, INTS3, HOXA5, HJURP, NPY2R, SIGLEC5, IPO9, RNF185, GLP2R, TAS2R8, CEACAM3, ADGRE3, EPHA5, FRAS1, RAD17, THOC5, FCAR,
TROAP, JADE2, KIF2C, IFNA10, GRM6, APAF1, EPN2, MUTYH, WDR62, ULK4, IFIH1, FBXO22, WIPF2, DONSON, GARNL3, MAST2, MTOR, ADGRG3, MTNR1A, ERCC8, PI4KB, NCAPH2, ZNF613, CD300A, MEST

Set: AR knockdown 96h HT29
